Comprehensive Specifying Lactogenic Like GSE107419 3
Mus musculus, Enrichr library RNAseq Automatic GEO Signatures Mouse

Study: GSE107419
Set type: genes differentially expressed between conditions of a GEO RNA-seq study

Up-regulated or higher (250):
Abcg1, Add3, Adgrg2, Agpat4, Alcam, Aldh6a1, Ank, Ano1, Ap3s1, Appl2, Arg1, Arrdc3, Asrgl1, Atg12, Atp1a1, Atp1b1, Atp6ap1, Atp6v0b, Atp6v1a, Atp6v1b1, Atp6v1f, Bbox1, Bcl2l1, Bcl6, Bhlhe40,
Bmf, Bnip3, Boc, Btn1a1, C3, Camk2d, Casz1, Cbr2, Ccl9, Ccn2, Ccpg1, Cd34, Cd81, Cd82, Ceacam1, Cebpd, Chchd10, Chka, Cited4, Ckmt1, Cldn4, Clmn, Cobl, Col11a2, Cpq,
Cracr2b, Csad, Csrp1, Cst3, Ctns, Ctsd, Cyp1b1, Cystm1, Cyth1, Dbp, Dcxr, Ddit3, Degs1, Ehf, Lbp, Endod1, Enpp1, Enpp3, Enpp5, Ephx1, Eya2, F3, Fabp4, Fam20c, Fam234a,
Fbxo31, Fdx1, Fibin, Fkbp5, Flcn, Foxc1, Foxo3, Foxred2, Fth1, Gabarapl1, Gadd45g, Gas6, Gdpd1, Ggact, Ggt6, Ggta1, Gm2a, Gmds, Gns, Gpd1l, Gpx2, Gpx4, Grhl1, Grina, H2-T23,
Hapln1, Herpud1, Hexa, Hid1, Hk2, Hmox1, Hp, Hs3st3b1, Hspa1b, Ifi30, Igfbp5, Inhbb, Islr, Itga10, Itm2b, Itpr1, Itprid2, Jade1, Kit, Kitl, Klf9, Krt15, Krt18, Lamb3, Lamp1,
Lcn2, Ldlrad3, Lmo4, Lpin1, Lrrc26, Map1lc3b, Map3k1, Matn2, Mfap3l, Mfge8, Mgp, Micall1, Mknk2, Mmp15, Muc15, Naga, Nbeal2, Ndrg3, Neu1, Nfil3, Niban1, Nipal2, Nr1d1, Nudt4, Nupr1,
Papss2, Pcx, Pde9a, Pdgfc, Per1, Perp, Pfkfb3, Phlda1, Pik3ip1, Pik3r1, Pim3, Pip4k2c, Pitpnc1, Plbd2, Plekhf1, Plet1, Plod1, Plod2, Pnpla2, Ppl, Ppp1r13b, Ppp1r1b, Prelp, Prmt2ip, Prss23,
Ptpn18, Rab11fip4, Rab15, Rab17, Rab4a, Rabac1, Rap1gap2, Rasal1, Rbm47, Rere, Rfk, Rhou, Rhpn2, Scrg1, Sec14l1, Sesn1, Sft2d2, Spp1, Shisa4, Shisa5, Shpk, Sik1, Slc12a2, Slc20a1, Slc25a48,
Slc2a1, Slc3a2, Slc4a4, Slc9a1, Smim14, Snx8, Xdh, Sorl1, Sort1, Sparc, Spint2, Spsb1, Srebf1, St3gal4, St6galnac2, Steap3, Sulf2, Sun2, Taldo1, Tbc1d4, Me1, Tcim, Tcn2, Tenm4, Tfcp2l1,
Tkt, Tmem229b, Tob1, Tob2, Tom1, Tprn, Trp53inp2, Tsc22d3, Tspan9, Ubald1, Ube2h, Use1, Usp2, Usp53, Vamp8, Vegfa, Vtcn1, Vwa1, Wbp2, Wfdc18, Wfdc3, Xbp1, Zbtb47, Zfp750, Zhx3

Down-regulated or lower (250):
Ackr3, Adamts5, Adamts1, Adcy7, Aebp1, Ahcyl, Akr1b1, Angptl2, Anln, Anp32e, Antxr1, Anxa8, Arl4c, Asap1, Asf1b, Atad2, Atp6v0a4, Aurka, Aurkb, Birc5, Bub1b, Cbx5, Ccn1, Ccna2, Ccnb1, Ccnb2,
Ccnd1, Ccnf, Cd109, Cdc20, Cdc25b, Cdca3, Cdca8, Cdk1, Cdt1, Cenpa, Cenpt, Chaf1a, Chaf1b, Cip2a, Ckap2, Ckap2l, Cks1b, Cks2, Cnot6, Col1a1, Col9a3, Crip1, Crlf1, Cxcl12, Dbf4,
Dck, Dek, Dhcr24, Dnmt1, Dpy19l1, Dpysl2, Dst, Dusp6, Dut, E2f2, Ece1, Ecm1, Ect2, Emp1, Epb41l3, Erh, Espl1, Fdps, Fen1, Fermt1, Fhl2, Foxm1, Fscn1, Fus, Fxyd5,
Gm10182, Gm15387, Gm5641, H2az1, Hdac7, Hells, Hey1, HIST1H2AP, Hmgb1, Hmgb2, Hmgb3, Hmgn2, Hmmr, Hnrnpa1, Hnrnpa2b1, Hnrnpm, Hr, Hsp90aa1, Id1, Id4, Ier5, Ifitm3, Igfbp2, Igfbp3, Incenp,
Iqgap3, Itgb3, Jpt1, Kif11, Kif18b, Kif20a, Kif22, Kif23, Kif4, Kirrel1, Klf2, Knstrn, Kpna2, Kpna2rt, Krt14, Krt16, Krt5, Lbr, Lfng, Lgals1, Lgals7, Lig1, Lmna, Lmnb1, Loxl3,
Lrrk1, Ltbp2, Ly6a, Lypd3, Mad2l1, Pcm1, Mcm2, Mcm3, Mcm4, Mcm5, Mcm6, Mcm7, Mef2c, Melk, Mki67, Mlkl, Mmp2, Moxd1, Msn, Mybl2, Myh10, Nap1l1, Nasp, Ncapd2, Ncapg,
Ncapg2, Ncaph, Nek2, Nkd2, Nme1, Nopchap1, Npm1, Nrp2, Nucks1, Nup93, Nusap1, Id3, Osbpl3, Padi3, Pakap, Pbk, Pclaf, Pcna, Pcsk6, Pcyt1b, Pdgfrl, Peg3, Pla2g4a, Pla2g7, Pola1,
Pole, Ppil1, Prc1, Prkca, Psat1, Ptgs2, Pttg1, Racgap1, Ran, Rangap1, Rasa4, Rbm14, Rfc5, Rflnb, Rhob, Rrm1, Rrm2, S100a4, Selenoh, Sema3a, Sema3d, Serpine1, Serpine2, Sertad4, Sfn,
Sfpq, Sfrp1, Shcbp1, Slbp, Slc27a3, Smc2, Smc4, Snai1, Snrpf, Snrpg, Socs3, Sostdc1, Sox11, Spag5, Spc24, Stmn1, Sulf1, Suv39h1, Tacc3, Tacstd2, Tagln2, Tedc1, Timeless, Timp1, Timp3,
Tk1, Tm4sf1, Tmem132a, Tmpo, Tmsb4x, Tnc, Tnnt2, Top2a, Topbp1, Tpx2, Trim59, Trpv4, Tuba1a, Tuba1b, Tubb5, Tubb6, Tyms, Ube2c, Uhrf1, Vim, Xpo1, Zfp36l1, Zfp385a, Zfp862-ps
